# CPC009 PC3 24H-BRD-K91134378-10.0

Organism: Homo sapiens
Source: Enrichr library LINCS L1000 Chem Pert
Set type: genes differentially expressed after treatment with a drug or compound
Resource: https://clue.io/

Up-regulated or higher (10):
TSPAN6, ADH5, BRWD1, CCHCR1, EPHA3, KDELR2, HEBP1, EHD1, CDKN2D, AKT1

Down-regulated or lower (15):
IGFBP2, RADX, TEX41, DNPH1, YRDC, ANKRD36BP2, ZSCAN2, HUNK, RTN3, IMPDH1, DRAM1, OR10J1, TCF3, PDIA6, ZSCAN18
